# CPC016 SKB 24H-r(+)-skf-81297-10.0

Organism: Homo sapiens
Source: Enrichr library LINCS L1000 Chem Pert
Set type: genes differentially expressed after treatment with a drug or compound
Resource: https://clue.io/

Up-regulated or higher (47):
PCMT1 ZYX MYO10 ING1 HAVCR1 AKT3 LINC00312 ZRSR2 ADCY2 LEPR WASHC3 NPR2 LDB1 ADRA1A KCNJ12 ZZZ3 ZSCAN12 ZNF84 INF2 ZNRF4 PTK2B BBS4 ZNF93 ZZEF1 CCKAR
ZNHIT1 POLR1HASP CRBN CREB1 BAHCC1 ZP2 USP15 AGL FKBP14 ZSCAN16 DTNA EDEM1 ZPBP WSB1 ARHGAP19 ARHGAP22 DTL NR0B2 ZNF839 NR0B1 PHKA1 AASS

Down-regulated or lower (34):
- ARFGEF1 (ARF guanine nucleotide exchange factor 1)
- ATP5PD (ATP synthase peripheral stalk subunit d)
- COPS8 (COP9 signalosome subunit 8)
- ATXN7L1 (ataxin 7 like 1)
- CDK1 (cyclin dependent kinase 1)
- ASGR2 (asialoglycoprotein receptor 2)
- ASH1L (ASH1 like histone lysine methyltransferase)
- BRCA2 (BRCA2 DNA repair associated)
- APOC4 (apolipoprotein C4)
- DSN1 (DSN1 component of MIS12 kinetochore complex)
- AKR1C1 (aldo-keto reductase family 1 member C1)
- APOD (apolipoprotein D)
- ATP6V1D (ATPase H+ transporting V1 subunit D)
- POU4F2 (POU class 4 homeobox 2)
- ADGRE5 (adhesion G protein-coupled receptor E5)
- PPP2R5D (protein phosphatase 2 regulatory subunit B'delta)
- CFAP68 (cilia and flagella associated protein 68)
- PWP1 (PWP1 homolog, endonuclein)
- RAB27A (RAB27A, member RAS oncogene family)
- ITGA4 (integrin subunit alpha 4)
- CTSD (cathepsin D)
- FGF20 (fibroblast growth factor 20)
- CAPRIN1 (cell cycle associated protein 1)
- ACSBG1 (acyl-CoA synthetase bubblegum family member 1)
- KIFBP (kinesin family binding protein)
- ADM (adrenomedullin)
- FUBP1 (far upstream element binding protein 1)
- CAPNS1 (calpain small subunit 1)
- ADAMTS8 (ADAM metallopeptidase with thrombospondin type 1 motif 8)
- DHRS2 (dehydrogenase/reductase 2)
- HOXD10 (homeobox D10)
- HTR3A (5-hydroxytryptamine receptor 3A)
- CLN3 (CLN3 lysosomal/endosomal transmembrane protein, battenin)
- ASMT (acetylserotonin O-methyltransferase)
